Organism: Homo sapiens
Source: Harmonizome dataset Carcinogenome Chemical Perturbation Carcinogenicity Signatures
Set type: small molecule perturbation
Association: gene-small molecule perturbation associations by differential expression of gene following small molecule perturbation
Measurement: gene expression by L1000 assay

Increased expression (37):
MNAT1, CXCL2, NUDT9, C2CD2, GPER1, CEMIP2, RPP38, ANO1, HERC6, P4HTM, CCNF, INPP4B, PRKCH, SMARCD2, LCN2, ADAM10, HLA-DMA, CCL2, RELB, SLC38A6, PPP1R13B, PLS1, BPHL, MLLT11, SCRN1,
GSTZ1, KLHL9, SIX1, STK10, CFAP298, PTGER2, TIAM1, SLC75A1, NPDC1, HS2ST1, NOSIP, CYCS

Decreased expression (47):
- HACD3 (3-hydroxyacyl-CoA dehydratase 3)
- CASP3 (caspase 3)
- DNAJA3 (DnaJ heat shock protein family (Hsp40) member A3)
- FIS1 (fission, mitochondrial 1)
- CNDP2 (carnosine dipeptidase 2)
- HERPUD1 (homocysteine inducible ER protein with ubiquitin like domain 1)
- ITFG1 (integrin alpha FG-GAP repeat containing 1)
- NUP85 (nucleoporin 85)
- CCNB2 (cyclin B2)
- ZDHHC6 (zDHHC palmitoyltransferase 6)
- ST6GALNAC2 (ST6 N-acetylgalactosaminide alpha-2,6-sialyltransferase 2)
- TOR1A (torsin family 1 member A)
- WDR7 (WD repeat domain 7)
- GOLT1B (golgi transport 1B)
- TUBB6 (tubulin beta 6 class V)
- MRPS2 (mitochondrial ribosomal protein S2)
- PRPF4 (pre-mRNA splicing tri-snRNP complex factor PRPF4)
- MAP2K5 (mitogen-activated protein kinase kinase 5)
- FKBP4 (FKBP prolyl isomerase 4)
- SLC5A6 (solute carrier family 5 member 6)
- CPSF4 (cleavage and polyadenylation specific factor 4)
- FASTKD5 (FASTK mitochondrial RNA regulator 5)
- FGFR4 (fibroblast growth factor receptor 4)
- MRPL46 (mitochondrial ribosomal protein L46)
- TMEM94 (transmembrane protein 94)
- MRPL58 (mitochondrial ribosomal protein L58)
- KLHDC2 (kelch domain containing 2)
- PAM16 (presequence translocase associated motor 16)
- NGRN (neugrin, neurite outgrowth associated)
- OXA1L (OXA1L mitochondrial inner membrane insertase)
- RAI14 (retinoic acid induced 14)
- SNCB (synuclein beta)
- HMGCS1 (3-hydroxy-3-methylglutaryl-CoA synthase 1)
- CALY (calcyon neuron specific vesicular protein)
- KCNN1 (potassium calcium-activated channel subfamily N member 1)
- RALA (RAS like proto-oncogene A)
- GNAS (GNAS complex locus)
- MRPS7 (mitochondrial ribosomal protein S7)
- EIF4ENIF1 (eukaryotic translation initiation factor 4E nuclear import factor 1)
- ADPGK (ADP dependent glucokinase)
- PEG10 (paternally expressed 10)
- TIMM17B (translocase of inner mitochondrial membrane 17B)
- ZNF274 (zinc finger protein 274)
- BUB1B (BUB1 mitotic checkpoint serine/threonine kinase B)
- DCK (deoxycytidine kinase)
- NETO2 (neuropilin and tolloid like 2)
- CYP11A1 (cytochrome P450 family 11 subfamily A member 1)

Set: CRCGN010_HEPG2_24H:E14
2-methyl-4-oxo-3-(2-propynyl)-2-cyclopenten-1-yl 2,2-dimethyl-3-(2-methyl-1-propenyl)cyclopropanecarboxylate 10.59 um perturbation at 24 h in HEPG2 (Carcinogenome)
